LJP007 PC3 24H-pazopanib-10
Homo sapiens, Enrichr library LINCS L1000 Chem Pert

Set type: genes differentially expressed after treatment with a drug or compound
Resource: https://clue.io/

Up-regulated or higher (44):
- AQP3 (aquaporin 3 (Gill blood group))
- DIPK1A (divergent protein kinase domain 1A)
- GREM1 (gremlin 1, DAN family BMP antagonist)
- NKG7 (natural killer cell granule protein 7)
- CD8A (CD8 subunit alpha)
- SLC39A8 (solute carrier family 39 member 8)
- PHGDH (phosphoglycerate dehydrogenase)
- KRT7 (keratin 7)
- PFKP (phosphofructokinase, platelet)
- MAP1B (microtubule associated protein 1B)
- BCAT1 (branched chain amino acid transaminase 1)
- SLC7A11 (solute carrier family 7 member 11)
- DDIT4 (DNA damage inducible transcript 4)
- GNLY (granulysin)
- CCL8 (C-C motif chemokine ligand 8)
- TPBG (trophoblast glycoprotein)
- FRZB (frizzled related protein)
- TSPAN8 (tetraspanin 8)
- EFEMP1 (EGF-like fibulin extracellular matrix protein 1)
- PTN (pleiotrophin)
- PIP (prolactin induced protein)
- C1R (complement C1r)
- SLPI (secretory leukocyte peptidase inhibitor)
- CEACAM6 (CEA cell adhesion molecule 6)
- CA12 (carbonic anhydrase 12)
- MAN1A1 (mannosidase alpha class 1A member 1)
- LPAR1 (lysophosphatidic acid receptor 1)
- PLPP3 (phospholipid phosphatase 3)
- CCL5 (C-C motif chemokine ligand 5)
- NTRK2 (neurotrophic receptor tyrosine kinase 2)
- MN1 (MN1 proto-oncogene, transcriptional regulator)
- UCHL1 (ubiquitin C-terminal hydrolase L1)
- PDE4DIP (phosphodiesterase 4D interacting protein)
- EDNRA (endothelin receptor type A)
- CACNA2D2 (calcium voltage-gated channel auxiliary subunit alpha2delta 2)
- C1S (complement C1s)
- FEM1C (fem-1 homolog C)
- CCL2 (C-C motif chemokine ligand 2)
- MFAP4 (microfibril associated protein 4)
- FLNB (filamin B)
- AMDHD2 (amidohydrolase domain containing 2)
- RCAN2 (regulator of calcineurin 2)
- SCGB1A1 (secretoglobin family 1A member 1)
- SERPINB2 (serpin family B member 2)

Down-regulated or lower (23):
XIST, SRRM2, MGP, STXBP6, EAPP, COL9A3, ATP1B1, SULF1, HHEX, BST2, ZFP36L1, WASHC4, H2BC8, APOA1, TRA2A, LSM5, NLRP2, CALD1, H4C3, FN1, PDLIM1, DUSP6, GLIPR1
